Organism: Homo sapiens
Source: Enrichr library LINCS L1000 Chem Pert
Set type: genes differentially expressed after treatment with a drug or compound
Resource: https://clue.io/

Up-regulated or higher (84):
- ADAMTS7 (ADAM metallopeptidase with thrombospondin type 1 motif 7)
- ADCY2 (adenylate cyclase 2)
- ADH5 (alcohol dehydrogenase 5 (class III), chi polypeptide)
- AKR7A3 (aldo-keto reductase family 7 member A3)
- AMACR (alpha-methylacyl-CoA racemase)
- APBB2 (amyloid beta precursor protein binding family B member 2)
- ARID4B (AT-rich interaction domain 4B)
- ARIH1 (ariadne RBR E3 ubiquitin protein ligase 1)
- ARL2BP (ARF like GTPase 2 binding protein)
- ASB4 (ankyrin repeat and SOCS box containing 4)
- ASPN (asporin)
- ASRGL1 (asparaginase and isoaspartyl peptidase 1)
- ATN1 (atrophin 1)
- ATP1B2 (ATPase Na+/K+ transporting subunit beta 2)
- BMP10 (bone morphogenetic protein 10)
- BOP1 (BOP1 ribosomal biogenesis factor)
- BRD3OS (BRD3 opposite strand)
- C2 (complement C2)
- C5 (complement C5)
- CALCRL (calcitonin receptor like receptor)
- CALM1 (calmodulin 1)
- CALU (calumenin)
- CCL25 (C-C motif chemokine ligand 25)
- CD44 (CD44 molecule (IN blood group))
- CDK10 (cyclin dependent kinase 10)
- CEP104 (centrosomal protein 104)
- CEP76 (centrosomal protein 76)
- CGGBP1 (CGG triplet repeat binding protein 1)
- CLCNKB (chloride voltage-gated channel Kb)
- CLEC7A (C-type lectin domain containing 7A)
- CLN3 (CLN3 lysosomal/endosomal transmembrane protein, battenin)
- CORO1A (coronin 1A)
- CTF1 (cardiotrophin 1)
- DEFB1 (defensin beta 1)
- DMWD (DM1 locus, WD repeat containing)
- DPY19L2P2 (DPY19L2 pseudogene 2)
- ECEL1 (endothelin converting enzyme like 1)
- ELF5 (E74 like ETS transcription factor 5)
- EPOR (erythropoietin receptor)
- EXT1 (exostosin glycosyltransferase 1)
- GAPDH (glyceraldehyde-3-phosphate dehydrogenase)
- GUF1 (GTP binding elongation factor GUF1)
- HDC (histidine decarboxylase)
- HIP1R (huntingtin interacting protein 1 related)
- HNF4A (hepatocyte nuclear factor 4 alpha)
- HNF4G (hepatocyte nuclear factor 4 gamma)
- HNRNPA3 (heterogeneous nuclear ribonucleoprotein A3)
- IL15 (interleukin 15)
- IL16 (interleukin 16)
- IL21R (interleukin 21 receptor)
- ITGA1 (integrin subunit alpha 1)
- ITGA10 (integrin subunit alpha 10)
- ITGB3 (integrin subunit beta 3)
- KCNF1 (potassium voltage-gated channel modifier subfamily F member 1)
- LDB3 (LIM domain binding 3)
- LEPR (leptin receptor)
- LETM1 (leucine zipper and EF-hand containing transmembrane protein 1)
- NOTCH1 (notch receptor 1)
- NPC1 (NPC intracellular cholesterol transporter 1)
- NRP2 (neuropilin 2)
- NVL (nuclear VCP like)
- PKP3 (plakophilin 3)
- POLR1HASP (POLR1H antisense, pseudogene)
- PTPN21 (protein tyrosine phosphatase non-receptor type 21)
- RAB11FIP2 (RAB11 family interacting protein 2)
- SCYL3 (SCY1 like pseudokinase 3)
- SLC27A3 (solute carrier family 27 member 3)
- TBC1D1 (TBC1 domain family member 1)
- TEX10 (testis expressed 10)
- TM4SF1 (transmembrane 4 L six family member 1)
- TOR1AIP1 (torsin 1A interacting protein 1)
- UBQLN2 (ubiquilin 2)
- UTP14A (UTP14A small subunit processome component)
- WSB1 (WD repeat and SOCS box containing 1)
- ZNF839 (zinc finger protein 839)
- ZNF84 (zinc finger protein 84)
- ZNF93 (zinc finger protein 93)
- ZNHIT1 (zinc finger HIT-type containing 1)
- ZNRF4 (zinc and ring finger 4)
- ZP2 (zona pellucida glycoprotein 2)
- ZPBP (zona pellucida binding protein)
- ZRSR2 (zinc finger CCCH-type, RNA binding motif and serine/arginine rich 2)
- ZZEF1 (zinc finger ZZ-type and EF-hand domain containing 1)
- ZZZ3 (zinc finger ZZ-type containing 3)

Down-regulated or lower (46):
- ABCC3 (ATP binding cassette subfamily C member 3)
- ACTL7A (actin like 7A)
- ADRB3 (adrenoceptor beta 3)
- AGGF1 (angiogenic factor with G-patch and FHA domains 1)
- AGRN (agrin)
- AHNAK (AHNAK nucleoprotein)
- ALDH9A1 (aldehyde dehydrogenase 9 family member A1)
- ALDOA (aldolase, fructose-bisphosphate A)
- ANKRA2 (ankyrin repeat family A member 2)
- APOA1 (apolipoprotein A1)
- ASAP3 (ArfGAP with SH3 domain, ankyrin repeat and PH domain 3)
- ATOX1 (antioxidant 1 copper chaperone)
- ATP6V1C1 (ATPase H+ transporting V1 subunit C1)
- CASP2 (caspase 2)
- CCDC25 (coiled-coil domain containing 25)
- CCL19 (C-C motif chemokine ligand 19)
- CD86 (CD86 molecule)
- CDC14B (cell division cycle 14B)
- CHML (CHM like Rab escort protein)
- CLEC1B (C-type lectin domain family 1 member B)
- CLEC2B (C-type lectin domain family 2 member B)
- CLIC4 (CLIC family member 4)
- CNPPD1 (cyclin Pas1/PHO80 domain containing 1)
- CTSD (cathepsin D)
- DCAF6 (DDB1 and CUL4 associated factor 6)
- DKK3 (dickkopf Wnt signaling pathway inhibitor 3)
- DTNA (dystrobrevin alpha)
- ELK4 (ETS transcription factor ELK4)
- EVA1B (eva-1 homolog B)
- FOXG1 (forkhead box G1)
- GABRA4 (gamma-aminobutyric acid type A receptor subunit alpha4)
- GRB10 (growth factor receptor bound protein 10)
- HAVCR1 (hepatitis A virus cellular receptor 1)
- HCN2 (hyperpolarization activated cyclic nucleotide gated potassium and sodium channel 2)
- HOXA11 (homeobox A11)
- IGHM (immunoglobulin heavy constant mu)
- LHX2 (LIM homeobox 2)
- LONRF3 (LON peptidase N-terminal domain and ring finger 3)
- LST1 (leukocyte specific transcript 1)
- NALF2 (NALCN channel auxiliary factor 2)
- NRSN2 (neurensin 2)
- PAPPA2 (pappalysin 2)
- RETREG2 (reticulophagy regulator family member 2)
- RFX5 (regulatory factor X5)
- SGCB (sarcoglycan beta)
- TBC1D31 (TBC1 domain family member 31)

Gene list: CPC006 CL34 6H-akt inhibitor iv-10.0
